Gene set: Rifaximin_NCI-H2030
Species: Homo sapiens
Database: Harmonizome dataset Tahoe Therapeutics Tahoe 100M Perturbation Atlas
Description: Rifaximin perturbation in NCI-H2030 cell line (Tahoe Therapeutics)
Set type: drug perturbation
Association: gene-drug perturbation associations by differential expression of gene following drug perturbation
Measurement: gene expression by RNA-seq

Increased expression (100):
- PM20D1 (peptidase M20 domain containing 1)
- HNRNPA2B1 (heterogeneous nuclear ribonucleoprotein A2/B1)
- GRAMD1B (GRAM domain containing 1B)
- HSP90AB1 (heat shock protein 90 alpha family class B member 1)
- PDE4D (phosphodiesterase 4D)
- TFPI2 (tissue factor pathway inhibitor 2)
- ITGB1 (integrin subunit beta 1)
- ASPH (aspartate beta-hydroxylase)
- RPL7 (ribosomal protein L7)
- AKAP12 (A-kinase anchoring protein 12)
- RPLP1 (ribosomal protein lateral stalk subunit P1)
- WWOX (WW domain containing oxidoreductase)
- BIRC3 (baculoviral IAP repeat containing 3)
- RPL23 (ribosomal protein L23)
- RPS12 (ribosomal protein S12)
- RPL26 (ribosomal protein L26)
- TM4SF1 (transmembrane 4 L six family member 1)
- MYL6 (myosin light chain 6)
- NAMPT (nicotinamide phosphoribosyltransferase)
- HSPA8 (heat shock protein family A (Hsp70) member 8)
- RPS21 (ribosomal protein S21)
- TFG (trafficking from ER to golgi regulator)
- USP3 (ubiquitin specific peptidase 3)
- MYH9 (myosin heavy chain 9)
- RTN4 (reticulon 4)
- CTNNA1 (catenin alpha 1)
- HSP90AA1 (heat shock protein 90 alpha family class A member 1)
- TFPI (tissue factor pathway inhibitor)
- DNAJC5 (DnaJ heat shock protein family (Hsp40) member C5)
- STAT1 (signal transducer and activator of transcription 1)
- ZFAND3 (zinc finger AN1-type containing 3)
- HNRNPU (heterogeneous nuclear ribonucleoprotein U)
- ZNF292 (zinc finger protein 292)
- NPM1 (nucleophosmin 1)
- BIRC2 (baculoviral IAP repeat containing 2)
- RPL11 (ribosomal protein L11)
- JAK1 (Janus kinase 1)
- FXR1 (FMR1 autosomal homolog 1)
- ETS1 (ETS proto-oncogene 1, transcription factor)
- YBX1 (Y-box binding protein 1)
- PABPN1 (poly(A) binding protein nuclear 1)
- FHIT (fragile histidine triad diadenosine triphosphatase)
- HSPD1 (heat shock protein family D (Hsp60) member 1)
- OAZ1 (ornithine decarboxylase antizyme 1)
- CYP24A1 (cytochrome P450 family 24 subfamily A member 1)
- IMMP2L (inner mitochondrial membrane peptidase subunit 2)
- YBX3 (Y-box binding protein 3)
- RRM2 (ribonucleotide reductase regulatory subunit M2)
- RPS20 (ribosomal protein S20)
- ANXA2 (annexin A2)
- DEK (DEK proto-oncogene)
- CANX (calnexin)
- OLA1 (Obg like ATPase 1)
- MKI67 (marker of proliferation Ki-67)
- CTNNB1 (catenin beta 1)
- TRA2B (transformer 2 beta homolog)
- FAM168A (family with sequence similarity 168 member A)
- FLNA (filamin A)
- PPIA (peptidylprolyl isomerase A)
- HNRNPA3 (heterogeneous nuclear ribonucleoprotein A3)
- CALR (calreticulin)
- RAI1 (retinoic acid induced 1)
- B2M (beta-2-microglobulin)
- EEF1G (eukaryotic translation elongation factor 1 gamma)
- ATP5F1E (ATP synthase F1 subunit epsilon)
- ANXA5 (annexin A5)
- CALM2 (calmodulin 2)
- SRSF5 (serine and arginine rich splicing factor 5)
- UPP1 (uridine phosphorylase 1)
- GPAT3 (glycerol-3-phosphate acyltransferase 3)
- ATP5F1A (ATP synthase F1 subunit alpha)
- AGFG1 (ArfGAP with FG repeats 1)
- SEPTIN2 (septin 2)
- IFIT2 (interferon induced protein with tetratricopeptide repeats 2)
- RPL17-C18orf32 (RPL17-C18orf32 readthrough)
- PLEC (plectin)
- RPS7 (ribosomal protein S7)
- PFDN2 (prefoldin subunit 2)
- HNRNPA1 (heterogeneous nuclear ribonucleoprotein A1)
- RYBP (RING1 and YY1 binding protein)
- UACA (uveal autoantigen with coiled-coil domains and ankyrin repeats)
- LRMDA (leucine rich melanocyte differentiation associated)
- ADGRG6 (adhesion G protein-coupled receptor G6)
- CTSL (cathepsin L)
- APLP2 (amyloid beta precursor like protein 2)
- TAF15 (TATA-box binding protein associated factor 15)
- RB1CC1 (RB1 inducible coiled-coil 1)
- SAR1A (secretion associated Ras related GTPase 1A)
- DGKD (diacylglycerol kinase delta)
- ACTR3 (actin related protein 3)
- ZNF410 (zinc finger protein 410)
- LAMB1 (laminin subunit beta 1)
- MAP4K4 (mitogen-activated protein kinase kinase kinase kinase 4)
- NFKB1 (nuclear factor kappa B subunit 1)
- IMMT (inner membrane mitochondrial protein)
- RPS29 (ribosomal protein S29)
- ISG15 (ISG15 ubiquitin like modifier)
- FGD6 (FYVE, RhoGEF and PH domain containing 6)
- PSMA3 (proteasome 20S subunit alpha 3)
- LRRFIP2 (LRR binding FLII interacting protein 2)

Decreased expression (100):
- GAPDH (glyceraldehyde-3-phosphate dehydrogenase)
- IGF2 (insulin like growth factor 2)
- TMSB10 (thymosin beta 10)
- POTEF (POTE ankyrin domain family member F)
- PABPC1 (poly(A) binding protein cytoplasmic 1)
- ACTG1 (actin gamma 1)
- TXNRD1 (thioredoxin reductase 1)
- ARIH1 (ariadne RBR E3 ubiquitin protein ligase 1)
- HDAC9 (histone deacetylase 9)
- PARD3 (par-3 family cell polarity regulator)
- VIM (vimentin)
- P4HB (prolyl 4-hydroxylase subunit beta)
- SLC38A2 (solute carrier family 38 member 2)
- HNRNPC (heterogeneous nuclear ribonucleoprotein C)
- ERBIN (erbb2 interacting protein)
- GPRC5A (G protein-coupled receptor class C group 5 member A)
- NFAT5 (nuclear factor of activated T cells 5)
- GLG1 (golgi glycoprotein 1)
- CITED2 (Cbp/p300 interacting transactivator with ED-rich tail 2)
- FTL (ferritin light chain)
- UBASH3B (ubiquitin associated and SH3 domain containing B)
- FMNL2 (formin like 2)
- COPA (coat protein complex I subunit alpha)
- BIRC6 (baculoviral IAP repeat containing 6)
- CMIP (c-Maf inducing protein)
- DOCK4 (dedicator of cytokinesis 4)
- PFN1 (profilin 1)
- STC1 (stanniocalcin 1)
- CRIM1 (cysteine rich transmembrane BMP regulator 1)
- EGR1 (early growth response 1)
- HMGA1 (high mobility group AT-hook 1)
- KTN1 (kinectin 1)
- CNOT1 (CCR4-NOT transcription complex subunit 1)
- UTRN (utrophin)
- LDHA (lactate dehydrogenase A)
- GNAS (GNAS complex locus)
- MKLN1 (muskelin 1)
- SIPA1L1 (signal induced proliferation associated 1 like 1)
- PKM (pyruvate kinase M1/2)
- NDRG1 (N-myc downstream regulated 1)
- RASAL2 (RAS protein activator like 2)
- BASP1 (brain abundant membrane attached signal protein 1)
- IGFBP4 (insulin like growth factor binding protein 4)
- CXCL8 (C-X-C motif chemokine ligand 8)
- INO80 (INO80 complex ATPase subunit)
- SMURF2 (SMAD specific E3 ubiquitin protein ligase 2)
- EXT1 (exostosin glycosyltransferase 1)
- IGFBP3 (insulin like growth factor binding protein 3)
- TOP2A (DNA topoisomerase II alpha)
- ABL2 (ABL proto-oncogene 2, non-receptor tyrosine kinase)
- CHD9 (chromodomain helicase DNA binding protein 9)
- YY1 (YY1 transcription factor)
- PPP3CA (protein phosphatase 3 catalytic subunit alpha)
- RPS4Y1 (ribosomal protein S4 Y-linked 1)
- PTK2 (protein tyrosine kinase 2)
- THSD4 (thrombospondin type 1 domain containing 4)
- LRPPRC (leucine rich pentatricopeptide repeat containing)
- SRGAP1 (SLIT-ROBO Rho GTPase activating protein 1)
- TPD52 (tumor protein D52)
- RHOA (ras homolog family member A)
- SEC31A (SEC31 homolog A, COPII component)
- MTHFD1L (methylenetetrahydrofolate dehydrogenase (NADP+ dependent) 1 like)
- DSCAM (DS cell adhesion molecule)
- USP36 (ubiquitin specific peptidase 36)
- TRIO (trio Rho guanine nucleotide exchange factor)
- USP34 (ubiquitin specific peptidase 34)
- KDM2A (lysine demethylase 2A)
- SIK3 (SIK family kinase 3)
- SHANK2 (SH3 and multiple ankyrin repeat domains 2)
- VPS13B (vacuolar protein sorting 13 homolog B)
- FLNB (filamin B)
- STRN3 (striatin 3)
- RBPJ (recombination signal binding protein for immunoglobulin kappa J region)
- MLLT10 (MLLT10 histone lysine methyltransferase DOT1L cofactor)
- FBXL20 (F-box and leucine rich repeat protein 20)
- TBC1D8 (TBC1 domain family member 8)
- ITCH (itchy E3 ubiquitin protein ligase)
- FNDC3B (fibronectin type III domain containing 3B)
- CAP1 (cyclase associated actin cytoskeleton regulatory protein 1)
- KCMF1 (potassium channel modulatory factor 1)
- CDKAL1 (CDKAL1 threonylcarbamoyladenosine tRNA methylthiotransferase)
- TNRC6B (trinucleotide repeat containing adaptor 6B)
- AKAP13 (A-kinase anchoring protein 13)
- FOSB (FosB proto-oncogene, AP-1 transcription factor subunit)
- GON4L (gon-4 like)
- CUX1 (cut like homeobox 1)
- RBM25 (RNA binding motif protein 25)
- PSME4 (proteasome activator subunit 4)
- CCNL1 (cyclin L1)
- AP1G1 (adaptor related protein complex 1 subunit gamma 1)
- ACACA (acetyl-CoA carboxylase alpha)
- CSNK1A1 (casein kinase 1 alpha 1)
- EGFR (epidermal growth factor receptor)
- NF1 (neurofibromin 1)
- ZNF207 (zinc finger protein 207)
- ASH1L (ASH1 like histone lysine methyltransferase)
- STAU1 (staufen double-stranded RNA binding protein 1)
- LOC102724023 (glutamine amidotransferase class 1 domain containing 3B)
- SRP54 (signal recognition particle 54)
- PPP6R3 (protein phosphatase 6 regulatory subunit 3)
